Gene list: AF-64-CQ08_0.01uM
Species: Homo sapiens
Database: Harmonizome dataset NIBR DRUG-seq U2OS MoA Box Gene Expression Profiles
Description: Dose=0.01uM, 3,4-Dihydroxybenzoic acid, Apoptosis Inhibitors;beta-Amyloid (Abeta) Protein Neurotoxicity Inhibitors;Dihydroorotate Dehydrogenase (DHODH) Inhibitors;Antioxidants targeting DHODH (Novartis, 72)
Link: https://pubchem.ncbi.nlm.nih.gov/compound/72
Set type: drug perturbation
Association: gene-drug perturbation associations by differential expression of gene following drug perturbation
Measurement: gene expression by RNA-seq

Increased expression (3):
PPDPF, UBA52, CDC20

Decreased expression (8):
- RAD51 (RAD51 recombinase)
- MTHFD1L (methylenetetrahydrofolate dehydrogenase (NADP+ dependent) 1 like)
- CRADD (CARD and death domain containing adaptor protein)
- ZNF599 (zinc finger protein 599)
- GNAI2 (G protein subunit alpha i2)
- CTR9 (CTR9 component of Paf1/RNA polymerase II complex)
- POLR2A (RNA polymerase II subunit A)
- AP5B1 (adaptor related protein complex 5 subunit beta 1)
